Organism: Homo sapiens
Source: Harmonizome dataset Tahoe Therapeutics Tahoe 100M Perturbation Atlas
Set type: drug perturbation
Association: gene-drug perturbation associations by differential expression of gene following drug perturbation
Measurement: gene expression by RNA-seq

Increased expression (100):
TGFBI, HSPA5, ERRFI1, HSP90B1, IGFBP3, ENO1, ZC3HAV1, B2M, COL6A3, HSP90AB1, CANX, VIM, KYNU, LOC112694756, HSP90AA1, LDHA, LRRFIP1, SND1, SOD2, PRELID2, SPTBN1, CALR, HYCC1, MYH9, AHNAK,
PLEC, PLOD2, LGALS1, UBC, GBE1, GSE1, IFIT3, TRIO, CALU, IGFBP7, ATP2B1, ARRDC3, SFTPA2, FAM13A, COL6A2, RND3, CAV1, HNRNPH1, ITGA2, DNAH11, GALNT2, AHCYL1, VCL, MYOF, NRXN3,
RIGI, UBE2H, CLINT1, PNPLA8, ANXA2, ZSWIM6, ARID5B, PTPN14, MCL1, ITGAV, RACK1, PRKRIP1, ROBO1, TPM3, EIF1, NAV1, PTN, BNIP3, PPFIBP1, NEDD4L, TMSB10, DKK3, LGALS3, HIP1, RNF24,
ARHGAP24, CTNNA1, RPL3, GNG12, INHBA, ELL2, ITPR1, RICTOR, BNIP3L, AKAP9, JPH2, PPIP5K2, SRRM2, AGO3, SLC4A7, LNPEP, ATXN1, MARCKS, PRMT2, ABL1, SPDYA, HLA-B, ITGB1, RCOR1, GYS1

Decreased expression (100):
SPARC, COL1A1, NDRG1, ACTG1, CXCL8, PABPC1, PHLDA1, SMYD3, DLG1, EGR1, CD109, CADM1, PTMA, NOP58, KMT2E, SETD5, SPRED2, RPL35A, STC1, FOSL1, NIPBL, TENT5A, ERBIN, NKTR, F3,
COL1A2, RDX, ECE1, HMGA2, ARID4B, RPS3, ACTR3, LMAN1, RAD51B, RTN4, EFNA5, TIMP2, NALF1, RAB7A, NPAS2, ITGA5, FNBP4, MMP14, ZRANB2, PSD3, PPP1R12A, SLC38A2, PARD3, ZFHX3, HIPK2,
ACTR2, CTNNB1, GPBP1, RAB6A, SCD, KDM5B, MON2, MAP3K2, AKAP13, ZMYM2, TANK, MAP1LC3B, ERCC6L2, TAF1D, HPCAL1, FTL, RPS16, CSMD2, YTHDC1, COL6A1, RPS11, SOS1, TRPC4AP, TCF25, PHC3,
COL3A1, ABCC1, KLHDC10, AP1G1, SEMA5A, FUS, RBM25, TNRC6A, PLEKHA5, KCNQ5, FAT1, SEC31A, TASOR2, HLA-E, PRRC2C, BBX, AK1, RPL9, GFPT1, ITCH, UBE2E2, RREB1, WSB1, PDE8A, ANKIB1

Set: AZD2858_SW 1088
AZD2858 perturbation in SW 1088 cell line (Tahoe Therapeutics)
